HDGF (DataSet_02_104)
Homo sapiens, KnockTF

Method: differential expression after knockdown or knockout of a transcription factor or cofactor; direction is not given

Most changed genes, in the source's order (500):
MIA RASGRP3 GGN RAB3C SYT1 ARHGEF33 FCGR2A FUT1 SYCP3 GSDMA MYLK3 FHAD1 FAIM2 LBP IL10RA MYH11 SLC26A7 GUCY2F CHST5 PCNX2 S1PR4 MDFIC FOXH1 PPP1R1B RNF112
DNAH5 TNFRSF9 ULK2 SPOCK1 TAC3 GLI1 TRPM8 ZACN HLA-DOA LOC100132215 PDCD1 VSX1 TAL1 EPSTI1 POLR2J2 RHOV CPNE5 SAMD11 INA ANKK1 MUC1 CDH6 FAM194C HYDIN CSF1R
HOXC6 DIO2 HLA-DPA1 SLCO2A1 SPINT2 IL4I1 C11orf86 TSPAN32 HSD17B3 ATP13A4 COL13A1 NAV3 COL20A1 PTPRE CYP1A2 ST18 TMEM63C NPTX1 SAMD12 HDGF ACE TTLL10 NOS2 FHL1 MMP1
DKK3 EGR2 C20orf144 LRRC36 HHATL CACNA1G MMP25 LAMC2 MICAL2 PI15 PLA1A ABI3BP MMRN2 TMEM121B NHS DNAH10 EGR1 MYL11 MCTP1 TRPM5 SASH3 LGR6 PDGFRA HOXB7 COL4A2
PLCB2 KLHL33 STPG4 STARD8 PNMA2 SDCBP2 BGN SFTPA2 BACH2 KIAA0319 GABPB2 NKPD1 LOC100128164 PCDH1 LGALS7 MUC5B ALOX5 PELI2 NLRP12 LHB CFAP100 CD79B SEMA3C ME3 DNAAF8
RNF150 SP6 LCN8 LOC100133920 KRT39 MYO18B FGL2 DPYSL5 CPNE7 EPHA3 NFATC4 EPHB6 LRRIQ1 HECW2 DAAM2 FCRLB CDC42EP3 FBLN2 AFAP1L2 ALOXE3 GIPC3 ALDH1A3 PRKN RTL5 PLAC8L1
ADH1A TSTD1 ANKRD44 SLC4A8 TMEM156 DDX4 VGF PHEX SLC45A4 TECTA ULBP1 LAMA4 FAM13C ADRA1D WFIKKN2 ZBTB7C UGT1A6 SAMD14 CXCR4 SLC45A2 CIITA TUBA4B TFF1 SPMIP6 CDHR1
PDE6B RBM11 NOX1 NAV1 SPTBN5 LYSMD2 IFI16 KLK2 MYO7B EMB GPC5 COL14A1 CARD11 AKR1C4 FOS CYP2E1 LIN28A MAP6D1 VNN2 FIBCD1 SLIT2 HEATR4 CDH3 IMMP1L HOXA5
B3GNT3 GNAO1 WFDC3 GABRA2 S100A5 LAMA2 CYP3A43 GSTA2 FRMD4A TXK PAG1 GALNT12 ADORA3 NRN1 FOXP2 MYOZ3 GEM MAP1A CYP26A1 KNDC1 FAM177B GUCY2C NOL4 FBXW10 RPPH1
LEFTY1 RGPD1 ARHGDIB PTGS1 PPP1R16B POM121L9P SCN3B SLC26A5 KCNQ5 DUOXA2 RASGRF1 CATSPER1 MAP7 CPA5 NRIP3 C11orf96 CEACAM22P PHLDA2 ARL11 NKX3-2 BTN1A1 TSKS FUT7 KLRK1 AQP8
CASQ1 IL20RB RAET1K ATP5MGL MZB1 SPN PDGFA SYCE1L RASGRP2 BSPRY MAP2 IRAK3 GHR AGXT2 RASL11B ADCY4 COL5A1 SLC24A4 GPR158 KCNJ3 IHH KCNK5 SLC18A2 COL3A1 PKHD1
ACOT12 TRIM72 RNF182 COL4A1 INSC SBSN TRIM40 VGLL3 DNM1P35 USP51 MEIS3 MMP2 MMP23A AKR1B15 ARHGAP40 ABLIM2 TIAM1 KRT12 SRI NFATC1 EGR3 MEG3 KRTDAP ADAMTS14 SCARNA13
CCDC116 SIGLEC14 SLC7A11 PRUNE2 MMP20 CNDP1 NHERF4 EID3 LINGO1 CYS1 ATP6V1C2 TCP10L2 FFAR2 PDZD2 CD96 HES7 ANKRD35 GSTT4 BICDL2 H4C5 RAB19 TMIGD2 KIRREL2 FAM149A CFAP157
ZNF540 LIM2 H19 DCST2 SLC60A1 TSPAN5 ZNF610 SYN1 RIPOR3 GP6 SCG3 IL36R FASLG IRF6 HOXD3 MIP DRC2 ABCA12 GPM6A AFF2 KLHDC8A IL31RA HJV AGBL4 ZNF521
LAYN CARD16 CPA4 PLSCR5 DNALI1 DLX1 LOH12CR2 TENT5C LOC653712 CCN1 SERF1A HTRA1 ZFR2 CCL22 INS-IGF2 SHOX2 OBSCN SLC30A3 SLC16A5 CHRND MYO15A CBFA2T3 USP44 TSSK4 TUBAL3
TMEM59L UGT1A1 CD3D CACNA1H SLC7A8 BMP7 PLEKHG1 EREG CD70 PPP1R1A FOXN4 MUC4 CSMD3 NSUN7 EDARADD IRGM CSF1 NT5M LFNG ZNF320 CDH5 CGN PTMA SATB1 BAAT
HEY1 ITGB7 CDH26 SNAI2 UGT2B15 SLC67A1-AS JUNB ADAM32 RHOJ HAPLN3 RUNX3 MIR1307 FBXL16 LAMC3 ACTG2 CCDC154 CCDC62 COL1A1 MUC12 MEI1 MAMLD1 ADAMTS17 KIF26B TMEM200A ENG
ZAP70 RUNDC3A PPP1R3F AQP3 MEFV SLC12A3 ANGPTL3 LRRC25 OVOL2 GPSM3 AGRP ARG1 SLC4A1 THSD7A DLEC1 LIMCH1 SDK2 SLC4A4 EFR3B BCHE SIPA1L2 ENOX1 TEX14 PACSIN1 CD93
ENAM BCL2L10 FGF2 REM2 KAAG1 ACTC1 LRATD1 FBXW12 LINC01600 SLC13A4 MAMDC2 EML5 CA4 KLK6 LGI3 LRP1B CALML6 NEGR1 TMEM151B KCTD12 ALOX12B SSC5D SOX2 TNFSF15 C5orf47
SHC4 ELAVL3 DCHS2 LPA LOC647323 PCDHAC1 GAS2L2 PCDHGB5 GOLM1 BEAN1 RPLP0P2 EXTL1 SSX2IP FURIN LPAR5 C1orf105 SNX32 LOC200772 FER1L4 UPP2 GAST MMP17 VDR OR2A20P PARVB
